RP11-834C11.4-ASO_G0250742_AD_04-DEGs
Homo sapiens, Enrichr library FANTOM6 lncRNA KD DEGs

Set type: genes differentially expressed after knockdown, knockout, mutation or overexpression of the named gene
Resource: https://fantom.gsc.riken.jp/6/

Down-regulated or lower (6):
AFF3 WDR37 LINC02381 SPTLC2 ITCH NIFK
